Organism: Homo sapiens
Source: Harmonizome dataset Tahoe Therapeutics Tahoe 100M Perturbation Atlas
Set type: drug perturbation
Association: gene-drug perturbation associations by differential expression of gene following drug perturbation
Measurement: gene expression by RNA-seq

Increased expression (100):
- VEGFA (vascular endothelial growth factor A)
- HLA-B (major histocompatibility complex, class I, B)
- CD44 (CD44 molecule (IN blood group))
- HSP90AA1 (heat shock protein 90 alpha family class A member 1)
- DCBLD2 (discoidin, CUB and LCCL domain containing 2)
- FTL (ferritin light chain)
- LDHA (lactate dehydrogenase A)
- MT2A (metallothionein 2A)
- GAPDH (glyceraldehyde-3-phosphate dehydrogenase)
- AKAP12 (A-kinase anchoring protein 12)
- FTH1 (ferritin heavy chain 1)
- NAMPT (nicotinamide phosphoribosyltransferase)
- HLA-A (major histocompatibility complex, class I, A)
- FN1 (fibronectin 1)
- EDIL3 (EGF like and discoidin domains 3)
- SFTPA2 (surfactant protein A2)
- HDAC9 (histone deacetylase 9)
- SMAD3 (SMAD family member 3)
- MKI67 (marker of proliferation Ki-67)
- EXT1 (exostosin glycosyltransferase 1)
- BNIP3 (BCL2 interacting protein 3)
- KYNU (kynureninase)
- IFI6 (interferon alpha inducible protein 6)
- SERPINE1 (serpin family E member 1)
- STAT1 (signal transducer and activator of transcription 1)
- C3 (complement C3)
- PHLDB2 (pleckstrin homology like domain family B member 2)
- CTSB (cathepsin B)
- HSPA1A (heat shock protein family A (Hsp70) member 1A)
- STC1 (stanniocalcin 1)
- BASP1 (brain abundant membrane attached signal protein 1)
- ITGA2 (integrin subunit alpha 2)
- EGR1 (early growth response 1)
- ZBTB38 (zinc finger and BTB domain containing 38)
- IFIT3 (interferon induced protein with tetratricopeptide repeats 3)
- IFIT2 (interferon induced protein with tetratricopeptide repeats 2)
- HSPA8 (heat shock protein family A (Hsp70) member 8)
- EEF1A1 (eukaryotic translation elongation factor 1 alpha 1)
- RPS6 (ribosomal protein S6)
- ZFP36L1 (ZFP36 like 1 zinc finger CCCH-type)
- RPS3 (ribosomal protein S3)
- EIF1 (eukaryotic translation initiation factor 1)
- IFITM3 (interferon induced transmembrane protein 3)
- SRRM2 (serine/arginine repetitive matrix 2)
- TFPI (tissue factor pathway inhibitor)
- B2M (beta-2-microglobulin)
- HIF1A (hypoxia inducible factor 1 subunit alpha)
- ATP2B1 (ATPase plasma membrane Ca2+ transporting 1)
- SP100 (SP100 nuclear body protein)
- PMP22 (peripheral myelin protein 22)
- OSMR (oncostatin M receptor)
- CENPF (centromere protein F)
- PLIN2 (perilipin 2)
- RPS10 (ribosomal protein S10)
- LRRFIP1 (LRR binding FLII interacting protein 1)
- RND3 (Rho family GTPase 3)
- IFI16 (interferon gamma inducible protein 16)
- CDCP1 (CUB domain containing protein 1)
- KIAA1217 (KIAA1217)
- EIF2AK2 (eukaryotic translation initiation factor 2 alpha kinase 2)
- ZMYND8 (zinc finger MYND-type containing 8)
- PARP14 (poly(ADP-ribose) polymerase family member 14)
- RPL37A (ribosomal protein L37a)
- ITGA3 (integrin subunit alpha 3)
- RNF213 (ring finger protein 213)
- NACA (nascent polypeptide associated complex subunit alpha)
- MBNL1 (muscleblind like splicing regulator 1)
- BTG1 (BTG anti-proliferation factor 1)
- ICAM1 (intercellular adhesion molecule 1)
- SOX9 (SRY-box transcription factor 9)
- OPTN (optineurin)
- IL1RAP (interleukin 1 receptor accessory protein)
- ANKRD28 (ankyrin repeat domain 28)
- BICC1 (BicC family RNA binding protein 1)
- ANKRD1 (ankyrin repeat domain 1)
- RPL9 (ribosomal protein L9)
- NFATC2 (nuclear factor of activated T cells 2)
- IGFBP7 (insulin like growth factor binding protein 7)
- NR3C1 (nuclear receptor subfamily 3 group C member 1)
- MARCKS (myristoylated alanine rich protein kinase C substrate)
- MX1 (MX dynamin like GTPase 1)
- DNTTIP1 (deoxynucleotidyltransferase terminal interacting protein 1)
- TMSB4X (thymosin beta 4 X-linked)
- MAP1B (microtubule associated protein 1B)
- ASPM (assembly factor for spindle microtubules)
- IGFBP3 (insulin like growth factor binding protein 3)
- RPL7A (ribosomal protein L7a)
- INHBA (inhibin subunit beta A)
- RIGI (RNA sensor RIG-I)
- CUL4B (cullin 4B)
- DNAJB1 (DnaJ heat shock protein family (Hsp40) member B1)
- SYNJ2 (synaptojanin 2)
- SLC38A1 (solute carrier family 38 member 1)
- RPL36 (ribosomal protein L36)
- SAMD9 (sterile alpha motif domain containing 9)
- ARRDC3 (arrestin domain containing 3)
- CST3 (cystatin C)
- MBNL2 (muscleblind like splicing regulator 2)
- CD68 (CD68 molecule)
- CREB5 (cAMP responsive element binding protein 5)

Decreased expression (100):
KCNMA1, SOD2, FRMD4A, TRIO, HSP90B1, HSPA5, CANX, PDE10A, FRMPD4, AHNAK, CADM1, MYH9, AKT3, PCBP2, AGAP1, ZFAND3, CDH13, AFF3, IQCJ-SCHIP1, OGA, GBE1, TSC22D2, QKI, KDM3A, ABCA1,
SPAG9, FNDC3B, HELZ, HNRNPA2B1, UBC, ZNF292, NPM1, GOLGA4, RPS27A, GRIN2A, NAP1L1, VIM, DIAPH2, NT5C2, SDK1, HSPA9, DST, MAGI2, COL5A1, HSP90AB1, INTS6, P4HB, AFF4, LCORL, HMGA2,
FLNA, ZNF207, SMG1, SPDYA, IARS1, UBE2E2, WSB1, CTNNA1, MORF4L2, ERBIN, TTC3, PTMA, RAB1A, MYOF, RYBP, FOXO3, PFKFB4, RBM39, MMP12, TMSB10, ARF4, FAM20C, ZFC3H1, DLG1, CNNM2,
RPS24, FBXO11, KIF13A, ZCCHC7, GARS1, PICALM, TRPM7, STAG2, EPB41L2, MED13, PTPRJ, EIF2S3, TAOK1, IGF2BP2, GNAS, CNOT1, PTEN, USP34, KDM4B, STT3B, KMT2C, PRR16, CCBE1, IER3, TRA2A

Set: PF-06260933_SNU-423
PF-06260933 perturbation in SNU-423 cell line (Tahoe Therapeutics)
